Perturb_14621_KO_SMAD4_SRP255626
Homo sapiens, Harmonizome dataset PerturbAtlas Signatures of Differentially Expressed Genes for Gene Perturbations

KO perturbation targeting SMAD4 in pancreatic cancer cell PATU8902 cell line (Study accession: SRP255626) (PerturbAtlas)

Set type: gene perturbation
Association: gene-gene perturbation associations by differential expression of gene A following perturbation of gene B
Measurement: gene expression by RNA-seq

Increased expression (93):
SULF2 CCND2 FGFBP1 C6orf15 SPNS2 GPRC5B S100A4 PDLIM1 CLDN1 ADGRG1 S100A6 GSN APOL2 EFNB1 PSMB8 COBL PSME1 PXDN KLK6 UNC5A UBE2L6 IRF1 SAMD9 KRT19 C3
CASP4 CRIP2 CRNN UNC5B PHLDA3 SLC6A2 PTK6 ZBED2 CALB2 TAPBPL C1orf116 SERINC2 KRT4 KLK10 TH APOL1 OAS1 PPIL6 PARD6B BBLN ERAP1 KRT7 MISP SLC12A7 CRACDL
KLC4 UNC93A IL20RA SERPINB1 KRT80 LYRM1 PARP14 PARP9 MEGF9 ODAD1 SLC25A16 DTX3L SLCO3A1 DDX60L APOL6 BMP4 SLC37A2 ALDH3A1 RPGR HLA-DRA NEK11 ABCC3 CCDC40 CSRP1 UST
DENND6B MYO1C PRDX5 CFAP263 CD9 LY6E CAPN8 TAPBP KRT18 SDCBP EEIG1 TMCC3 UBXN11 FTH1 PADI1 AFAP1L2 PDGFA SLIT2

Decreased expression (27):
XYLT1, COL13A1, BIRC2, MYBL1, ID1, UACA, PLXND1, RHOBTB3, CD44, HSPG2, JCAD, SMAD4, JAG1, ANTXR2, MYO10, KCNIP3, MAP3K20, PLXNA2, DAB2IP, FZD7, CSF1, ERRFI1, CDC42EP3, PODXL, ENO2,
RCAN3, PTTG1IP
